Set: BB-41-XE67_0.1uM
Species: Homo sapiens
Database: Harmonizome dataset NIBR DRUG-seq U2OS MoA Box Gene Expression Profiles
Description: Dose=0.1uM, (3R)-3-[6-(2-fluoro-4-methylphenyl)pyridazin-3-yl]oxy-1-azabicyclo[2.2.2]octane, Nicotinic alpha7 Agonists targeting CHRNA7 (Novartis, 50914969)
Link: https://pubchem.ncbi.nlm.nih.gov/compound/50914969
Set type: drug perturbation
Association: gene-drug perturbation associations by differential expression of gene following drug perturbation
Measurement: gene expression by RNA-seq

Increased expression (28):
- GAPDH (glyceraldehyde-3-phosphate dehydrogenase)
- RPS16 (ribosomal protein S16)
- MYL6 (myosin light chain 6)
- VPS4A (vacuolar protein sorting 4 homolog A)
- MYL2 (myosin light chain 2)
- RPS5 (ribosomal protein S5)
- ZNF90 (zinc finger protein 90)
- DAD1 (defender against cell death 1)
- KRT17 (keratin 17)
- TMSB10 (thymosin beta 10)
- RPLP0 (ribosomal protein lateral stalk subunit P0)
- RPS3 (ribosomal protein S3)
- BOP1 (BOP1 ribosomal biogenesis factor)
- PPIH (peptidylprolyl isomerase H)
- UBC (ubiquitin C)
- SNRPB (small nuclear ribonucleoprotein polypeptides B and B1)
- MYL9 (myosin light chain 9)
- MRPL52 (mitochondrial ribosomal protein L52)
- HSPB1 (heat shock protein family B (small) member 1)
- ATOX1 (antioxidant 1 copper chaperone)
- KRT18 (keratin 18)
- TNNT1 (troponin T1, slow skeletal type)
- SAFB (scaffold attachment factor B)
- RPS7 (ribosomal protein S7)
- PPIC (peptidylprolyl isomerase C)
- IMPDH2 (inosine monophosphate dehydrogenase 2)
- PPDPF (pancreatic progenitor cell differentiation and proliferation factor)
- HNRNPUL1 (heterogeneous nuclear ribonucleoprotein U like 1)

Decreased expression (20):
NME1-NME2, DHRS2, ATG3, C1QBP, RPL23, HINT1, ID1, HNRNPDL, YBX1, DUSP12, TRA2B, RPL27A, ACTG1, FSTL1, PRIM2, RPS20, TPT1, EIF1, RPS27A, TMEM167A
